# CRCGN015_MCF10A.WT.HP_24H:N15

Organism: Homo sapiens
Source: Harmonizome dataset Carcinogenome Chemical Perturbation Carcinogenicity Signatures
Set type: small molecule perturbation
Association: gene-small molecule perturbation associations by differential expression of gene following small molecule perturbation
Measurement: gene expression by L1000 assay

cobalt sulfate heptahydrate 11.14 um perturbation at 24 h in MCF10A.WT.HP (Carcinogenome)

Increased expression (25):
TIAM1 CXCL2 RAB11FIP2 CASP2 WIF1 SSR3 RRS1 NUTF2 CNRIP1 SRSF6 AGR2 HNRNPL KDM5A ANKRD10 IARS2 ARGLU1 WFS1 CTNNAL1 ERCC5 ACAA1 CWC25 CXCL3 BAG4 CHEK1 PRPF39

Decreased expression (15):
DNAJA3, MAPKAPK3, NVL, PSMB8, HMG20B, TENT4A, KRT14, CNDP2, STX4, DCK, WASHC4, SIL1, TUBA4A, RPS6KB2, PSMB9
